# BRD-A70155556_NP-001236_HT29_6.0_h_40.0_um

Organism: Homo sapiens
Source: Harmonizome dataset LINCS L1000 CMAP Signatures of Differentially Expressed Genes for Small Molecules
Set type: small molecule perturbation
Association: gene-small molecule associations by differential expression of gene following small molecule perturbation
Measurement: gene expression by L1000 assay

Increased expression (8):
INSIG1, HMGCR, UBE2A, SCD, SGK1, LDLR, KANK1, PHACTR2

Decreased expression (6):
OLFM4 PRR7 LTF 1060P11.3 FOLR1 RAMP1
